Organism: Homo sapiens
Source: Enrichr library LINCS L1000 Chem Pert
Set type: genes differentially expressed after treatment with a drug or compound
Resource: https://clue.io/

Up-regulated or higher (17):
- GRN (granulin precursor)
- PLCE1 (phospholipase C epsilon 1)
- FAIM (Fas apoptotic inhibitory molecule)
- DICER1 (dicer 1, ribonuclease III)
- BIRC2 (baculoviral IAP repeat containing 2)
- CDH3 (cadherin 3)
- ANO10 (anoctamin 10)
- C5 (complement C5)
- ABCA4 (ATP binding cassette subfamily A member 4)
- CCDC144A (coiled-coil domain containing 144A)
- APOE (apolipoprotein E)
- ANK1 (ankyrin 1)
- CDKN2D (cyclin dependent kinase inhibitor 2D)
- GTF2H3 (general transcription factor IIH subunit 3)
- PLS1 (plastin 1)
- FLJ42627 (uncharacterized LOC645644)
- FOXC2 (forkhead box C2)

Down-regulated or lower (10):
- API5 (apoptosis inhibitor 5)
- CHIC2 (cysteine rich hydrophobic domain 2)
- DAXX (death domain associated protein)
- WNT7A (Wnt family member 7A)
- HNRNPH3 (heterogeneous nuclear ribonucleoprotein H3)
- PKLR (pyruvate kinase L/R)
- BHLHE40 (basic helix-loop-helix family member e40)
- ATF1 (activating transcription factor 1)
- AQP1 (aquaporin 1 (Colton blood group))
- MAPKAPK2 (MAPK activated protein kinase 2)

Gene list: CPC009 PC3 6H-BRD-K95138506-10.0
